CPC006 MCF7 24H-pf3845-10.0
Homo sapiens, Enrichr library LINCS L1000 Chem Pert

Set type: genes differentially expressed after treatment with a drug or compound
Resource: https://clue.io/

Up-regulated or higher (62):
- SLC25A13 (solute carrier family 25 member 13)
- TMT1A (thiol methyltransferase 1A)
- OR10J1 (olfactory receptor family 10 subfamily J member 1)
- MIA2 (MIA SH3 domain ER export factor 2)
- SPAG7 (sperm associated antigen 7)
- ITGA2 (integrin subunit alpha 2)
- TBC1D1 (TBC1 domain family member 1)
- KLHL9 (kelch like family member 9)
- DBP (D-box binding PAR bZIP transcription factor)
- MAPKBP1 (mitogen-activated protein kinase binding protein 1)
- ITGA8 (integrin subunit alpha 8)
- ADCYAP1 (adenylate cyclase activating polypeptide 1)
- UBQLN2 (ubiquilin 2)
- C2CD5 (C2 calcium dependent domain containing 5)
- PRPF18 (pre-mRNA processing factor 18)
- CDC14B (cell division cycle 14B)
- GHR (growth hormone receptor)
- PTN (pleiotrophin)
- DNAH6 (dynein axonemal heavy chain 6)
- DTL (denticleless E3 ubiquitin protein ligase adapter)
- ALG8 (ALG8 alpha-1,3-glucosyltransferase)
- CFH (complement factor H)
- SNCA (synuclein alpha)
- CDHR1 (cadherin related family member 1)
- EZR (ezrin)
- FUBP1 (far upstream element binding protein 1)
- TRIM13 (tripartite motif containing 13)
- ITGA7 (integrin subunit alpha 7)
- CTNNAL1 (catenin alpha like 1)
- FRMPD1 (FERM and PDZ domain containing 1)
- DAPK1 (death associated protein kinase 1)
- FOXC2 (forkhead box C2)
- DPM2 (dolichyl-phosphate mannosyltransferase subunit 2, regulatory)
- TMEM230 (transmembrane protein 230)
- CEP68 (centrosomal protein 68)
- PDGFRA (platelet derived growth factor receptor alpha)
- APMAP (adipocyte plasma membrane associated protein)
- ENSA (endosulfine alpha)
- NPRL3 (NPR3 like, GATOR1 complex subunit)
- CLEC4A (C-type lectin domain family 4 member A)
- APOE (apolipoprotein E)
- LAMB4 (laminin subunit beta 4)
- CDH3 (cadherin 3)
- CLU (clusterin)
- KBTBD2 (kelch repeat and BTB domain containing 2)
- CD209 (CD209 molecule)
- ASRGL1 (asparaginase and isoaspartyl peptidase 1)
- PROS1 (protein S)
- ENPP1 (ectonucleotide pyrophosphatase/phosphodiesterase 1)
- GRM5 (glutamate metabotropic receptor 5)
- ADH5 (alcohol dehydrogenase 5 (class III), chi polypeptide)
- IGHM (immunoglobulin heavy constant mu)
- CASKIN2 (CASK interacting protein 2)
- ISYNA1 (inositol-3-phosphate synthase 1)
- APBB2 (amyloid beta precursor protein binding family B member 2)
- ALMS1 (ALMS1 centrosome and basal body associated protein)
- HLA-DRA (major histocompatibility complex, class II, DR alpha)
- ASCL1 (achaete-scute family bHLH transcription factor 1)
- SLC26A1 (solute carrier family 26 member 1)
- DNMT1 (DNA methyltransferase 1)
- CAV2 (caveolin 2)
- ADCY2 (adenylate cyclase 2)

Down-regulated or lower (17):
COX7C, FLJ11292, TIMM17B, CPA2, DAXX, ADCY2, ABCG1, CPNE6, TUBB6, EED, CUL3, PAK4, BRF2, LINC00588, ASGR1, DRAM1, GOSR2
